# Pentobarbital-70 mg/kg in Water-Rat-Liver-1d

Organism: Rattus norvegicus
Source: Enrichr library DrugMatrix
Set type: genes differentially expressed in rat or human cells and tissues after a compound
Resource: https://ntp.niehs.nih.gov/drugmatrix/

Up-regulated or higher (298):
Dram2, Akr1c14, Akr7a3, Hpn, Cth, Smad5, Ppp1ca, Sema6a, Plg, Pon2, Icam1, Mpst, Herpud1, Emc3, Sars1, Eif2s2, Pgrmc1, Exosc2, Mrpl42, Aifm1, Cox7b, Amacr, Dstn, Ugt2b15, Hsd17b12,
Ppdpf, Mrpl30, Acox2, Serping1, Ppp4r3a, Prph, Serpind1, Faap24, Rai14, Tgoln2, Grpel1, Peli1, Inmt, Dhtkd1, Clcn1, Abtb2, LOC366772, Suclg1, Luc7l2, Hnrnpk, Mbl1, Itih4, Atp5mc3, Pgrmc2, Gldc,
Hrg, Psmb7, Psme1, Nop10, Rpl32, Slc22a18, Rps8, Erlin1, Vps51, Decr1, Ccng1, Upb1, Atp5f1a, Pnpla2, Slk, Crot, Rps3a, Pfdn5, Rpl23, Myh9, Tat, Rpl6, Ldhal1, Fetub, Adhfe1,
Sdf2l1, C4bpa, Spc24, Tacr1, Mrpl9, Sorbs1, RGD1564906, Cept1, Popdc2, Tram1, RGD1561181, Tns1, Dennd5a, Papss1, Muc17, Nptxr, Cmpk1, Unc5a, Gch1, Glyatl2, Ftcd, Enpp3, Alas1, Dapk1, Myo9a,
Snrnp200, Rpsa, Gna15, Ddx27, Comt, Mrps23, Fmo5, Srsf11, Sdhd, Adra1b, Cct2, Pabir1, Fahd1, Hmga2, Folr1, Rdh16, Stmp1, Dazap1, Baat, Isoc2b, Pkd2, Ipo7, Ran, C3, Acsl4,
Copb2, Psmd3, Mpc1, Calm2, Inhbe, Hibadh, Hfe, Vkorc1, Micos10, Uqcrh, Anapc2, Mrps12, Hsd17b10, Glod5, Tnf, Psmb4, Snx2, LOC690257, Mgst1, Ceacam9, Tuba1b, Setd1a, Klkb1, Ccs, Ak2,
Trim28, Eci3, Tbca, Ccl22, Polr2i, Reep6, Rita1, Arf5, Ehhadh, Os9, Wbp2, Mdh2, Dctpp1, Cert1, Nfe2l2, Btf3l4, Banf1, Sdf4, Oxa1l, Perp, Pdcd6ip, Eef1b2, Ibsp, Akr1d1, Rhoc,
Col18a1, Mgat3, Cp, Sstr2, Cops9, Hmgb1, Eif3h, Pld2, Rps7-ps20, Itih3, C5h1orf210, Fth1, Pcbp1, Cyp1a1, G0s2, Nrep, Txndc15, Txn1, Lage3, Higd2a, Tubb4b, Sc5d, Ephx1, Gc, Rps17,
Kdelr1, Gpha2, Lrp1, Cyb5a, Auh, Tmem14c, Cdk1, Asxl1, Fgb, Mrpl53, Rbm8a, LOC685548, Capn15, Tnfsf12, Cyp3a18, Stmn1, Id2, Sap30bp, Zfyve21, Nipsnap3a, Dclre1a, Ceacam3, Zfand6, Scp2, Chd4,
Cebpa, Pola2, Rcl1, Gls2, Dusp2, Tmem208, Nsdhl, Fads2, Alb, Cyp2c6, Pklr, Clta, Rpl39, Selenof, Nlgn2, LOC120101643, Rps19, Plpp2, Gatad2b, UGT1A6, Stard10, Rps10, Inpp5b, Sds, Psma2,
Lipc, Dmgdh, Aadat, C1s, Pdcd6, Ciao2a, Cbs, Fabp1, Gsta2, Cyp2c22, Mllt6, Atp5f1c, Ang, Nme2, Adh1c, Clu, Slc7a12, Fads1, Tmt1a, Cyp2e1, Rida, Hsd17b2, Serpina3c, Cisd1, Tln2,
Cyp3a23-3a1, Gstm1, Gsta3, Nudt4, Dpys, Abcb11, Ddc, Tmem11, Scn4a, Ndufs2, Cyp51, Cmbl, Hacl1, Amfr, Prelid1, Ppm1f, Rps20, Pecr, Mgat1, Hadhb, Etfb, Acadvl, Proc

Down-regulated or lower (302):
Tmem176a, Acadl, Cyp2f4, Sult2a1, Cuta, CES5, F10, Abhd8, Dgat2, Clpx, Bkgd, Slco2b1, Ythdf3, Kdelr2, Serpina3m, Khk, Adipor2, Stat2, Tpt1, Mogs, St3gal6, RGD1565157, Azgp1, Pitpnb, Csrp1,
C13h1orf115, Katnbl1, Apoe, Otc, Notch2, Slc40a1, Psme4, Ctss, Marchf6, Tst, Shmt2, Nrbp2, Cdv3l1, Cyp2c11, Sult1e1, Enpep, Cd74, Adi1, Derl1, Papss2, Kat2b, Rab17, Fasn, Babam2, Tfrc,
Asic3, Vamp4, Dlc1, Pmpca, Tmbim6, Grn, Slc39a8, Kctd6, Uso1, Spcs3, Slc37a4, Sod1, Dyrk2, Fundc1, Rab29, Ttc13, Cfi, Cox5a, Sparc, Nae1, Gamt, Tmem205, Echdc2, Srd5a1, Dcxr,
Abhd14b, RGD1309362, Cdo1, Ppp2r1b, Jtb, Sumo3, C1qa, Ugp2, Pon1, RT1-Da, Apoa1, Ccl6, Cdc50a, Retsat, Rpl12, Tmem256, Acp2, Snrnp25, Mst1, Ahcy, C4bpb, Tcp1, Ccz1, Rps6, Pdia3,
Park7, Acly, C1qb, Sod2, Cisd3, Npm1, Orm1, Lamp2, Csde1, Cyp1a2, Xpo7, Pttg1ip, Ccdc47, Ap2m1, Prodh2, Irf7, Slc25a10, Pemt, Sephs2, Slc10a1, Ankrd13c, Lrpprc, Vps29, Abi1, S100b,
Dnase1l3, P4hb, Sec22b, Pnp, Apoc1, Depp1, Mrps5, Tmed9, Rps15, Gnmt, Ctsf, Tprg1l, Glul, Sec11c, Pdia5, Serbp1, Psma5, Cavin3, Vtn, Maob, Cyp7a1, Nedd8, Hnrnpm, Apoa5, Dhrs1,
Copa, Cd302, Aif1, Cdc42, Acox1, Lman1, Emc10, Lamp1, Ldha, Gars1, Cnn3, Pgap6, Ndufa3, Lmbrd1, Phb2, Selenow, Serp1, Plpp3, Ces1c, Gbe1, Psmg1, Sdc2, Tor1aip1, Thbs4, Rack1,
Rpl10, Pgls, Rps11, Oas1k, Pgam1, Map2k5, Akr1a1, Nit2, Timm23, Cxcl12, Tyrobp, Acaa2, Qprt, Serpina11, Tmem50a, Grhpr, Tob2, Gk, Hp, Slc22a7, Cdipt, Avpr1a, Acad8, Pmvk, Mtarc2,
Wbp1l, Rarres2, Creg1, Prodh1, Asgr1, Usp18, Atp6ap2, Fgf9, Gpat4, Adtrp, Spp2, Aldh6a1, Stt3b, Ttn, Atp5mc1, Macrod1, Ivns1abp, Ca3, Ppp1r3c, Tent2, Insig2, Atp5po, Fahd2a, Tsc22d1, Fam98a,
Prdx4, Trappc6a, Napa, Ip6k1, Psmb3, Mgat4b, Selenop, H1f0, Urod, Pxmp2, Fabp7, Txnip, Mat1a, Ctsh, Sert1, Sec63, Rbp1, Cideb, Clk4, Pdia4, Kynu, Adora3, Ndufb11, Rnase4, Dnajc3,
Plcg1, Hsd3b7, Urah, Tsku, Slc25a3, Apoa2, Fkbp11, Stau1, Timm8a1, G6pc1, Pah, Pex5, Hspa8, Plbd2, Hprt1, C1qc, Pck1, HSD3B, Use1, Gucy1b2, Cib1, Isca2, Hsd17b6, Anapc5, Cpn1,
Eif5, Canx, Tmed10, Stac3, Coa5, Optn, Lypla2, Fbp1, Fcna, Fcgrt, Plac8, Enpp2, Osbpl9, Sdhb, Serpini2, Slco1a1, Sult1a1, Hao2, Barhl1, Eif4g2, Enpp1, Tmed7, Itpa, Pccb, Sar1b,
Wfdc2, Pnrc1
